# induction of expression of a dominant negative form of the cofactor of LIM domains (CLIM) GDS2789 mcf7:107

Organism: Homo sapiens
Source: Enrichr library MCF7 Perturbations from GEO
Set type: genes differentially expressed in MCF7 cells after a perturbation
Resource: http://www.ncbi.nlm.nih.gov/geo/

Up-regulated or higher (249):
ACTG1, AGR2, AKT1, ANP32B, AP3S1, ATP1A1, ATP5MF, ATP9A, BCAS3, BEX3, BSG, C17orf58, C19orf48P, CALR, CAP2, CAV1, CBX4, CCNI, CDK5RAP3, CDV3, CELSR2, CFL1, CHTOP, CLDN3, COX6C,
COX7A2, COX7C, COX8A, COXFA4, CTSA, CTSD, CXXC5, CYB561, DAP, DBI, DBNDD2, DDIT4, DDOST, DDX39B, DEK, DHRS2, DHTKD1, DTX2P1-UPK3BP1-PMS2P11, EEF1A1, EEF1A1P9, EEF1A2, EEF1D, EEF2, EID2, EIF4A3,
ELAPOR1, ELOF1, EMP2, ENOPH1, EPB41L4A-AS1, ERP29, FAU, FBL, FBXL16, FLNB, FNDC10, FTH1P5, FTL, GANAB, GAPDH, GARS1, GAS5, GET1, GGCT, GINS1, GMNN, GPI, GRINA, GRN, GTF2IP1,
H1-10, H19, H3P6, HADHB, HDGF, HMGN3, HNRNPA1L2, HNRNPA1P10, HNRNPA2B1, HSP90AB1, HUWE1, IER3, IGFBP2, IGFBP4, IGFBP5, KAT7, KDELR2, KRT10, LAPTM4A, LAPTM4B, LOC728613, LOC728825, LRATD2, LUZP6, LY6E,
MAF1, MAML1, MARCKSL1, MCCC2, MCM2, MCM3, MCM7, MIR1244-3, MLF2, MLPH, MREG, MRFAP1, MRPL3, MSMB, MT-ATP6, MT-CO2, MT-ND2, MT1H, MT1HL1, MT1X, MT2A, MYB, MYL12A, MZT2A, NACA,
NACA4P, NAP1L1, NBPF10, NBPF11, NBPF14, NBPF15, NBPF20, NDRG1, NEDD8, NELFCD, NHP2, NME1-NME2, NOA1, NONO, NOP53, NRIP1, NSMCE2, NUDT19, P4HB, PABPC1, PABPC3, PAPSS1, PCLAF, PDCD10, PEDS1,
PIM3, PISD, PKD1P1, PKM, POLR2G, PPA1, PPIA, PPP1CC, PPT1, PREX1, PRKCSH, PRR11, PSMA7, PSMC3, PTDSS1, PTMA, PTMAP5, PTPRO, RAB13, RAB8A, RACK1, RBMX, RCC2, RHOA, RPL10A,
RPL11, RPL12, RPL13, RPL13A, RPL13AP6, RPL18, RPL24, RPL26, RPL27, RPL28, RPL3, RPL36A, RPL41, RPL8, RPLP0, RPS14P3, RPS17, RPS2, RPS24, RPS29, RPS3, RTN3, S100A11, S100A16, SCUBE2,
SEMA3C, SERP1, SGCG, SGK3, SHISA2, SLC12A2, SLC1A5, SLC25A39, SLC25A40, SLC25A5, SLC25A6, SLC38A2, SLC52A2, SMIM14, SNHG16, SNHG6, SNRPA, SNRPF, SOD1, SRP14, SS18L1, STARD7, STC2, SULF2, SUMO3,
TAF7, TCEAL1, TFF3, TMA7, TMED10, TMEM123, TMEM14C, TMEM243, TMEM258, TPT1, TPX2, TUBB, TUBB3, TUBB4B, TXNIP, UBC, UBE2S, UCP2, UQCRB, XBP1, YBX1, ZCCHC8, ZDHHC20, ZFP36L2

Down-regulated or lower (351):
ACBD3, ACTN4, ACTR10, ADRM1, AFG3L2, AIMP2, AMIGO2, ANXA2, ANXA2P2, ANXA7, AP1S1, AP2M1, APPBP2, ARCN1, ARPC1A, ARPC1B, ATOSA, ATP5F1B, ATP5F1C, ATP5MG, ATP5MJ, ATP5MK, ATP5PD, ATP6V0B, ATP6V0D1,
ATP6V0E1, ATP6V1G1, ATRAID, AUP1, B2M, BAG3, BAMBI, BAZ1A, BOLA3, C11ORF48, C11orf58, C18ORF21, C19orf33, CAP1, CCDC47, CCDC86, CCNH, CCT3, CCT6A, CCT7, CD24, CD63, CEBPZ, CEP15, CERS2,
CHCHD1, CHCHD2, CHMP5, CLDN7, CLIC1, CLIC3, COA4, COMMD3, COPS5, COX4I1, COX5A, COX5B, COX6A1, COX6B1, COX7B, CSRP1, CYC1, CYP51A1, DCTPP1, DCXR, DDX21, DDX5, DHX15, DIABLO, DNAJC15,
DPM1, DRG1, DTX3L, DUSP11, DYNC1I2, DYNLL1, DYNLT1, ECH1, ECHS1, EDF1, EEF1B2, EIF2A, EIF2B2, EIF3CL, EIF3D, EIF3E, EIF3M, ELOB, EMC2, ETF1, F8A1, FIBP, FIS1, FSAF1, FTH1,
FUCA2, GATA3, GDI1, GDI2, GIPC1, GLO1, GLRX2, GNAI3, GPN1, GPRC5A, GRHL2, GTPBP4, H2AC18, H2BC12, H3C10, HIF1A, HIGD1A, HLA-C, HLTF, HNRNPC, HNRNPH2, HNRNPK, HSBP1, HSP90AA1, HSPA1A,
HSPA8, HSPB1, HSPB8, IDI1, IER5, IFI27, IFI6, IFIT1, IFITM2, IRF9, ISCA2, ISG15, ITM2B, JPT1, JTB, JUP, KARS1, KPNA2, KRT18, KRT80, LAMTOR1, LAP3, LASP1, LGALS3, LMNB1,
LXN, MAIP1, MAPK6, MDH2, MEAF6, MICOS10, MIF, MIR21, MMADHC, MOB4, MORF4, MORF4L1, MORF4L2, MRFAP1L1, MRPL15, MRPL21, MRPL27, MRPL36, MRPL37, MRPL49, MRPL51, MRPL9, MRPS21, MRPS23, MRPS30,
MRPS34, MSMO1, MTHFD1, MYD88, MYL12B, NAA20, NAXE, NDUFA1, NDUFA13, NDUFA3, NDUFB10, NDUFB9, NDUFS2, NDUFS3, NDUFS6, NDUFV3, NEK7, NFKBIA, NHERF1, NOL11, NOP10, NOSIP, OAS1, OAZ1, OTUB1,
P4HTM, PARK7, PFDN1, PFDN4, PHB1, PLK2, POLR2K, POLR2L, POMP, PPDPF, PPM1D, PPP1CA, PPP1R13L, PRDX1, PRDX4, PRELID1, PRKAR1A, PRPF40A, PRR13, PSMA1, PSMA6, PSMB3, PSMB4, PSMC1, PSMC4,
PSMC5, PSMC6, PSMD12, PSME1, PSME2, PTRH2, PTTG1, PTTG1IP, RAB10, RAB1B, RAB6A, RACGAP1, RAD23B, RAE1, RAN, RAP1B, RAP2C, RARS1, RBBP7, RBX1, RDX, RND3, RNF114, RNF149, RNF181,
RPL19, RPL22L1, RPL23, RPL26L1, RPL29, RPL32, RPL34, RPL36AL, RPL7L1, RPLP1, RPS13, RPS16, RPS18, RPS19, RPS25, RPS26, RPS5, RPSA, RTN4, RTRAF, S100A10, S100P, SBDS, SDCBP, SEC23B,
SEC31B, SEC61B, SELENOF, SELENOT, SELENOW, SEPHS2, SERPINA3, SETP4, SF3B6, SFN, SLC35B1, SLC3A2, SLIRP, SMG1P5, SMG8, SMIM26, SNRPB2, SNRPD2, SNX17, SPINT2, SRP9, SRSF9, SSR4, STAT1, STIP1,
STOM, STRAP, STUB1, SUCO, SUMO2, SUMO4, SYPL1, SYTL2, TATDN1, TAX1BP3, TBC1D9, TBCA, TCEAL4, TFF1, TIMM8B, TIMMDC1, TMEM126A, TMEM147, TMEM205, TMX2, TNFRSF12A, TOMM6, TSG101, TUBA1A, TUBG1,
TUFT1, UBA3, UBB, UBE2C, UBE2E1, UBL5, UBQLN1, UFC1, UFD1, UGDH, UQCR11, UQCRFS1, UQCRQ, VAMP8, VDAC2, VPS72, WDR45B, WDR83OS, WSB2, XPOT, YIF1A, YTHDF2, YWHAZ, ZMPSTE24, ZNF706,
ZSWIM6

Study: GDS2789
